Erlotinib_A-172
Homo sapiens, Harmonizome dataset Tahoe Therapeutics Tahoe 100M Perturbation Atlas

Erlotinib perturbation in A-172 cell line (Tahoe Therapeutics)

Set type: drug perturbation
Association: gene-drug perturbation associations by differential expression of gene following drug perturbation
Measurement: gene expression by RNA-seq

Increased expression (100):
BHLHE40, VIM, ADAMTS6, TMSB10, CDH13, YWHAG, POTEF, HSP90AB1, RACK1, RPL35A, RPL26, FTH1, LGALS1, GOLGA4, CENPF, RPLP1, RPLP0, GARS1, CBX3, CCND1, S100A6, BZW1, ZEB1, ZC3HAV1, CDC42BPA,
KCNQ5, TMSB4X, MRPS6, GPBP1, RPS3, RPL37A, HSPA5, TOX, RPL31, NFE2L1, RPS24, SOD1, RPS8, RPL30, FBXL7, PODXL, TIMP3, TMBIM6, RPL27, KIF5B, GULP1, RPS6, ABI3BP, TPT1, HSPD1,
DDIT4, PSMA4, LDHB, RPLP2, SAMD9, RPS23, RPS12, DIRAS3, RPL34, SSR3, FADS2, KRT18, TPST1, ZFP36, CSDE1, RPS25, SUCNR1, TOMM20, RPL23, ARHGAP26, RPS21, USP14, SMC4, UACA, CD55,
RPL27A, TNKS, RPL35, ARPC5, MTHFD1L, SGO2, CDC42EP3, CALM2, PDXK, VOPP1, SLK, GLCCI1, RPS16, SLC39A11, DSTN, GADD45GIP1, SEC61A1, KAZN, RPS4X, WDPCP, GPRC5A, XRN1, NUPR1, RPL12, RPS17

Decreased expression (100):
SPARC, DCBLD2, GAPDH, LOX, NDRG1, PLAT, CD44, TRIO, FBN1, SERPINE1, FNDC3B, ERRFI1, ELL2, NAV1, CALR, ITGB1, COL5A1, IGFBP3, SPTBN1, IQGAP1, TNIP1, AKAP12, THBS2, HSP90B1, COL5A2,
AHNAK, FSTL1, COL3A1, CTSB, APP, PKM, PLOD2, ANXA2, FLNA, MB21D2, LOXL2, PGK1, SPTAN1, MYH9, COL1A2, SETD5, RUNX1, WSB1, P4HA1, MYO9B, PICALM, SFTPA2, HLA-B, FLNB, CLTC,
SH3BP5, OGA, SIPA1L3, WWTR1, RHOBTB3, ARHGEF10, P4HA2, LAMC1, SMG1, PDIA3, GLIS3, HNRNPH1, UAP1, ERO1A, CRIM1, CD99, TXNIP, PTMA, MAP4, UBC, KCNMA1, LRRFIP1, TMOD1, CLIP2, MPRIP,
LAMB1, PHC3, ABL2, UBR5, ZNF207, XPO1, RTN4, FXR1, AFF4, MACF1, SP3, ITGA2, TSC22D2, TIMP2, TENM3, LMNA, SVIL, POLR2A, HELZ, PLEC, JMJD1C, CSNK1A1, COL4A2, ADAR, FAM13B
